# Htt Knock-in mouse GSE19780 sample 768

Organism: Mus musculus
Source: Enrichr library Gene Perturbations from GEO
Set type: genes differentially expressed after knockdown, knockout, mutation or overexpression of the named gene
Resource: http://www.ncbi.nlm.nih.gov/geo/

Up-regulated or higher (235):
Gpr22, Plcb4, Abca7, Zic5, Dao, Sycp1, Abhd14b, Rgs8, St6galnac4, Cacna1g, Rnd1, LOC100504423, Cep76, Cadps2, Ca8, Kcng4, Ca7, Lhx1, Tmem163, Rps6ka1, Gria4, Timp4, Ca4, Slc1a6, Marveld2,
B330016D10Rik, Plekhd1, Ppp1r17, Stmn2, Bhlhe22, St18, Fgf7, Rnf182, Gli1, Neurod1, Serping1, Tenm1, Zic1, Hs3st1, Zfpm2, Calb2, Cox6b2, Ctbp2, Zfp385c, Cnksr3, Stap2, Shf, Aqp6, Ier2, Plekho1,
6430571L13Rik, Prdm8, Ctxn3, Zic2, Tmem108, Boc, Kcnk3, Kcnk10, Pvalb, Ank1, Nrk, Steap2, Spag1, Atoh7, Mirlet7b, Tanc1, Pygm, Ptpn22, Cnpy1, Armh4, Maf, Fat2, Atp2a3, A930018M24Rik, Khnyn,
Dusp10, Tmem178, AI503301, Lhx1os, Agt, Nrep, LHFP, Hsd11b1, Hopx, Gprc5c, Tmem25, En2, Fam107b, C130075A20Rik, Ldoc1, Arhgef37, Tnfrsf12a, Skor1, Ptgds, Tle2, Ggact, Aifm3, Gabra6, Akap12, Trim67,
Ifitm10, Zic3, Crtam, Fat1, Sap30, Akain1, Grid2, Afap1l2, Chd7, Stk17b, Pde5a, Fzd1, Tmem51, Mtcl2, Col18a1, Srrm4os, 9630002A11Rik, A930024E05Rik, Tprn, Prr35, Sema4g, Eomes, Fam13a, Mybpc3, Chst8,
Il22, Rif1, Cep72, Cdh1, Il20rb, Grm4, Tmem132c, Aldh1a1, Uncx, Ca9, Tfap2b, Tmtc4, Dner, Syt9, Adcy1, Cntnap4, Il16, Mapk12, Comp, Gcnt1, Btg1, Cdc42bpg, Rnf152, Mrgprf, 6330563C09Rik,
Eps8l2, Kit, Pkib, Slc6a20a, GM19346, Casq2, BB182297, Cbln3, Gm3579, Lnx2, Serinc2, Irs1, Eml3, Exph5, Lcat, Slc22a4, Mpp4, St8sia5, Tuba8, Hapln4, Grin2c, Dact1, Zfp521, Bend6, Hk2,
Metrn, Mreg, Aldh1a2, Polg2, Trmt9b, Psd2, Gm5083, Cpne9, Lancl3, Gdf10, Pcp2, Hpcal1, Slc47a1, Ret, A2m, Rgl3, Ccdc120, Ablim3, Nrn1, Olfm3, 9530056K15Rik, Lin7a, Chn2, Arhgef33, Barhl2,
Dusp5, Tspan9, E130002L11Rik, Dgcr2, Tspan4, Irx3, Neb, Patj, Nhlh2, Inpp5a, Homer3, Sowahb, Crhr1, Bmp5, Sphkap, Kank2, Samd14, Pip5k1b, Cerk, Dhrs11, Ptprr, Etv1, Appl2, Mab21l1, Shisa6,
Slc13a4, Smpx, Sptssb, Gm15527, Cbln1, Cbln1os, Cdh15, Kcnj12, B3gnt5, Mybpc1

Down-regulated or lower (364):
Necab2, Ccnd2, Stx1a, 2810405F15Rik, Nr4a1, Lhx2, Vstm2a, Kctd16, Pxdn, Pak3, Camk2a, Mgat5b, Dazl, Wnt2, Arhgap33, A330009N23Rik, Cpne5, Arhgdib, Glra2, Qpct, Cobl, Ngef, Kcnq5, Ripor2, Gpr83,
Tafa2, Kcnv1, Commd1, Junb, Rgs14, Serpina9, Prkar2b, Gpr155, Neurl1b, Tmem179, Lrrtm4, Lrrc7, 2010204K13Rik, Rhbdl3, Arhgdig, Rnf150, Fam171a1, Epop, Pld3, Shisa2, Gabra5, Tenm4, Npas4, Snx7, Cbln4,
Ly6h, Kcnip2, Prkch, Rab40b, Cacnb1, Ankrd6, Lamp5, Wdr17, Rgs2, Kcnk2, Kcnf1, Kcnc2, Ddn, Dsel, Postn, Rasgef1b, Egr1, Cdh13, B230209E15Rik, 3110039M20Rik, Fam241a, Ncan, Minar2, Dusp14, Akap5,
Mchr1, Tdrp, Stk26, Chd5, Gda, Nrgn, Gpr6, Cyb561, Igfbp4, Sh2d5, Ppp1r1b, Asic4, Lmo7, Rgs9, Zdhhc23, P2ry12, Kcnj4, Dclk3, Tox3, Scarb1, Pde10a, St6gal2, Chn1, Shroom2, Pde2a,
Syndig1l, Sorcs2, Rgs4, Crym, Klhl2, Kcnb1, Shisa7, Col6a1, Arc, Pcp4l1, Spata2l, Klf16, Enc1, Lpl, C330006P03Rik, Ptpro, Cacng4, Ecel1, Dgkb, St8sia3, Gm7334, Lhx8, Scn3a, Gpc5, Ca11,
Ociad2, Cnih2, Cd4, Zfp804a, 5830408B19Rik, Lmo3, Homer1, Pantr1, Tmem121b, Myh7, Scn4b, Wipf3, Mef2c, D430019H16Rik, Rimbp2, Shb, Inf2, Dlx6, Kcna4, Plppr1, Nkain2, Ptprf, Slc35d3, Plppr4, Fnbp1l,
Acsl5, Myo5b, Pcdh10, Uchl1, Khdrbs3, Epha4, Pak6, Wfs1, Celf6, Mdga2, Dlgap2, Syt16, Strn, St6galnac5, Kcns2, Nrsn1, Foxg1, Tmem158, Syt5, Egr3, Stum, Slc10a4-ps, Ptk2b, Gask1b, Efna3,
Arpp21, Gpr88, Dlgap3, Slc1a1, Sh3gl3, Coch, Mal2, D130043K22Rik, Vgf, Gfra4, Nucb2, Rprml, Ak5, Sst, Kcnt2, Foxp2, Actn1, Dgat2, Tamalin, Cdo1, Dlx1, Efnb3, Arhgap6, Neto1, B130021B11Rik,
Fbxl2, Neurod6, Stk32a, Rxrg, Cacna2d3, Vstm2l, Pcdh8, Hs3st4, Gsg1l, Rasd2, Egr4, Necab1, Rerg, Tbr1, Tmeff1, Npas2, Cbr3, Hpcal4, Oprk1, Matk, 9930031P18Rik, Bcl11b, Cd68, Phactr1, Bmper,
Lrrc4c, A830018L16Rik, Sstr2, Ldb2, Ttr, Dmkn, Elfn2, Dapk1, Pcdh11x, Drd1, Lrrtm1, Ppp1r1a, Tpd52l1, Pnma2, Gpr12, Shc3, Cyp46a1, Gm1976, Rasgrp1, Elapor1, Tmem191, Cerox1, Alcam, Nts, Scn3b,
9130230N09Rik, Tac1, Mlip, Fscn1, Icam5, Chrm1, C030011L09Rik, Cacnb2, Hpca, Slitrk5, H2ac23, Cartpt, Sertad4b, Basp1, Zdbf2, Mn1, Plekhg5, Pde8b, Cacna1h, Mast3, Foxp1, 2310076G05Rik, Actn2, AI593442, Mpped1,
Tenm3, Cnih3, Ydjc, Fhl2, Dbn1, Trank1, Crip2, Rbp4, Fat3, Prickle2, Cacnb3, Jcad, Spata13, B830032F12, Drd2, Ido1, Ano3, Gabra4, Lmo4, Hmgb3, Ankrd63, Chrm4, Dubr, Smpd3, Rab3b,
Pde7b, Sertm1, Smim48, Ctxn1, Cracdl, Cacng3, Vxn, Chst1, Crh, Vstm5, Lzts3, C030009J22Rik, Arg2, Penk, Igsf11, Zcchc12, Rin1, Sh3rf2, Sgsm2, Grm5, Rgs11, Ephb6, Pde1b, Pou3f1, Ddit4l,
Zswim6, Dcc, Hrh3, Dlx5, Synpo, Cpne6, Pmepa1, Kcna5, Cdh9, Rarb, Egr2, Lin7b, Camkv, Adora2a, Grem2, A930035E12RIK, Creg2, Ptpn5, Man1a, Klhl13, Arpp19, Zfp365, Gprin3, Rasl10a, Gabrg3,
BB086117, Meis2, Isl1, Tanc2, Slc24a4, Rem2, Htr2c, Dkk3, Ptprv, Rnd3, Gng7, Celf5, C230098O21Rik, Erc2

Study: GSE19780
